Gene set: CD14
Species: Homo sapiens
Database: Harmonizome dataset LINCS L1000 CMAP CRISPR Knockout Consensus Signatures
Description: CD14 molecule. The protein encoded by this gene is a surface antigen that is preferentially expressed on monocytes/macrophages. It cooperates with other proteins to mediate the innate immune response to bacterial lipopolysaccharide. Alternative splicing results in multiple transcript variants encoding the same protein. [provided by RefSeq, Mar 2010] (NCBI Entrez Gene Database, 929)
Link: https://ncbi.nlm.nih.gov/gene/929
Set type: gene perturbation
Association: gene-gene associations by differential expression of gene A following perturbation of gene B
Measurement: gene expression by L1000 assay

Increased expression (249):
SPRED2 TIMM22 HS2ST1 METRN RARRES1 FGFR3 GAS1 CARMIL1 HMGCS1 ACAT2 RPS4Y1 VCAM1 NR2F1 PAN2 GLUL PROM1 ADAMTS1 COPS7A SCRG1 TSPAN12 FAIM POSTN KCNJ16 TRIB2 SLC15A2
ID4 MAT2A TIMM17B GJA1 IGFBP2 NFIB ALCAM MSMO1 PRPS2 MT1M SATB2 PTGS2 TMT1A DCXR MAGEA3 EIF1AY KRT19 CSRP3 KDM5D CHEK2 FJX1 TXLNA AQP4 RNF167 LTBP2
CDC7 NPR3 PBX1 PRKD3 PLA2G2A KRT7 PCSK1 NETO2 CNR1 TRAPPC3 PLPBP TNFAIP3 FAR2 SUB1 FABP7 IGFBP5 TRIP13 PSMD10 GLUD1 NEBL BAMBI CXCL3 CCNF PDLIM3 CCND2
TNFAIP6 SIK1 TNC GPD1L SSX2IP BIRC5 ASCL1 AQP3 DDHD2 COL4A3 ADORA2B GPM6A NUCKS1 PRUNE2 HOXC10 SPRY1 MPHOSPH9 TNNT1 NUP85 FKBP10 NKX2-2 SERPINI1 BCHE CRIP2 LCP1
ZNF329 CSPG5 ELP4 PRMT1 ERLIN2 PDE4D CPE LIFR IDH2 MYCL MLF1 DOCK4 FADS1 PTGER4 SCD CHKB OLR1 SYT17 POLE2 PCYOX1L LMNB1 CYP51A1 MRTFB ERI2 PTPRD
ARFGAP3 HMGN4 CCDC47 TMEM158 SIPA1L1 MAP7 PTPRN2 OLFM1 SDC4 DIRAS3 TAF9B PSMD3 ADIRF DLGAP5 SDC2 PIP PLAT PTPRO PENK ARHGEF9 ISOC2 IMPACT ADARB1 TIMP3 CDC20
ZFP36L2 MKKS GLB1 LSM4 PDE4B MED22 FERMT2 RPRD1A HCLS1 HMMR SLC25A11 RAPSN CDKAL1 LAPTM5 TIPRL CDC42EP4 LSM2 HMGB3 CEP70 BCAT2 GMDS PRPF4 BMI1 VIPR1 TMEM14A
DACH1 TOX CACNB2 HLTF THY1 ANGPT1 UAP1 LBR GLO1 SERPINF1 PITX3 TMEM38B CHST7 SPARC MMP12 ANXA6 PPP1R2 RAD23B LRBA NDUFA9 GINS1 ANOS1 PIMREG NINJ2 MDC1
SAXO6 TTC19 SMARCD2 KIF20A COLEC12 FCGBP APOC1 CMAHP ANPEP GFAP PER2 HIC2 PCDH9 CD9 IFT27 PLEKHF2 SLC1A3 GAP43 MMP16 USP46 RSAD1 SCGB1A1 ZNF266 DDX3Y ABCG2
RCAN1 PRIM1 SERPINE2 ALDH4A1 TLE2 DEK LYVE1 SLC38A1 SPRY4 SGCG PLCB1 HCRT PTPRA CNOT7 GUCY1B1 TCEAL1 HADHA BATF3 ZW10 UBE2C WT1 LZTFL1 PXMP2 CBS

Decreased expression (250):
CHAC1, XIC, BMP4, IFI27, S100A9, AKR1B10, CLEC2B, CDKN1A, LCN2, S100A7, HSPB8, FIS1, STC2, S100A10, ALDH2, G0S2, NUDT9, S100A11, ZFAND5, ADM, GULP1, PDZK1IP1, EGR1, S100A12, SPINK1,
SPRR2B, WASHC4, DDIT3, CLC, ANXA1, LY6D, FABP5, BANK1, NIBAN1, DEFB4A, KRT1, SCD5, KRT16, TLR4, CRCT1, ISG15, RHCG, TCL1A, ECM1, SERINC5, IER5, WARS1, IL32, VLDLR, DKK1,
SPINK5, PPFIBP2, ATF3, F5, POU2AF1, AHNAK2, AMOTL2, CALML3, CYB5R2, CLTB, OPHN1, CRISP3, DEFB1, LEF1, ABHD4, GPRC5A, HHEX, PLK2, DDX21, SAMD9, FZD2, ALDH1A1, IFI44L, SPRR3, ENTREP1,
TEX10, EPHX1, MX1, AIM2, MET, GUSBP3, ANKRD11, SPRR1A, SERPINB3, CSRP2, HSPA6, IVL, MSRB1, F2RL1, CDA, DSG1, CYB5R1, ADIPOQ, ANXA3, SERPINA1, CAV1, CNIH4, RUFY3, TALDO1, LAD1,
SQSTM1, MAFB, CSTB, HSPG2, ZNF160, MNDA, NT5C2, PGD, HOMER2, CD99, HTR2B, SERPINA5, POLR2D, MPO, APOBEC3A, ESR1, DSG3, SERPINB4, JCHAIN, CD55, F13A1, STMN2, SERPINB8, ORM1, SOX17,
LGALS3BP, SSBP2, PHLDA3, NFATC3, FGF13, HAL, RALB, CXCL14, LY96, SPRR1B, CKS2, HERPUD1, MBL2, NPIPB3, AP1S2, FGA, PLAAT3, ANXA10, DYSF, MVP, FKBP11, ADH1B, RAB38, TTR, FOXO1,
FCN1, LYST, RGS5, ELANE, NVL, PMEPA1, PKD1P1, SERPINB9, RPS27L, CALML5, SPIB, CD79B, KRT15, EPHA2, DCT, RSRC2, AZGP1, FBLN1, RRAGA, MID1IP1, HSPA1A, PRSS3, TAC1, IL1RN, PLCXD1,
SLC7A11, FGFR1, LYN, AMDHD2, TNFSF10, GNG11, LSM5, KLK13, FRZB, FILIP1L, ZNF721, RHOD, TRIM22, HSPB1, CCR7, SLC3A2, CST6, MLXIP, SLC7A7, COL14A1, PHLDA1, S100A8, GLRX, CCNG1, CD19,
EIF5, ATP6V0D1, APOB, H2AC6, IGF2R, TXN, OFD1, ELL2, LYPD3, REC8, CST7, PYCARD, PERP, EPB41L3, HOXC6, MDM2, DUOX2, FBXW12, OAS1, CTSA, USP9X, ATP6V0C, FGF9, ATP8B1, COPS5,
PLIN1, HSPA5, RTN4, RAP2B, SLURP1, RNPS1, ARL4A, SULT1C2, CDSN, SLC2A1, GIMAP4, BIRC7, NELL2, TSC22D2, GCNT3, TFF2, SRC, EIF6, NPIPA1, STX3, SFRP1, RHBDF1, PLOD1, ALDH3A1, CFH
